PYGO2
Homo sapiens, Harmonizome dataset CM4AI KOLF21J CRISPRi Gene Perturbation Atlas

pygopus family PHD finger 2.  (NCBI Entrez Gene Database, 90780)

Set type: gene perturbation
Association: gene-gene perturbation associations by differential expression of gene A following perturbation of gene B
Measurement: gene expression by RNA-seq

Increased expression (233):
TRPM5, HMX1, ARSH, IL5, NHLRC4, FGF7, VCX3A, IL23R, SMCO3, CYP27B1, TMC3, UBA7, PSCA, CPB1, TMEM235, HIPK4, MUC21, TREML4, CACNA1S, TAS1R2, DHRS9, MMEL1, ZPLD1, CCDC38, SYTL3,
GRAP2, CSAG2, GATA2, CD8A, SYT15, PRG4, NPR3, CHTF8, PSD2, PABPC1L2B, LRRC72, GPD1, ZAR1L, KIF19, CCR6, MS4A18, PLIN1, USH1G, BTC, PVRIG, OR2A5, ATP13A4, PKP1, HES3, SLC22A16,
CELF6, COL20A1, TMEM225, HLX, CARD18, VWA5B2, SLC26A7, SLC26A4, PTX3, HORMAD1, SCRG1, MYOM3, PTPRC, LYZL6, ADGB, GADL1, CLEC3B, SNPH, C9orf152, ACSL5, SIGLEC1, PCDHA2, SLC25A45, SH2D7, PROB1,
NPSR1, APOA2, FAM156B, SSMEM1, SLFN11, HHIPL2, LY6G6C, UTS2R, ABCB1, LY96, RIPPLY2, AJM1, ERFE, GSTA2, SPHKAP, FSHR, RTL9, CLEC4C, FAM237B, ALDH3B2, EMP1, CCDC198, IL1A, CHI3L2, GPRASP3,
B4GALNT1, PRSS38, DPEP2NB, ADCY4, PNMA6F, CXorf58, FKBP1C, CNGB1, HSFX3, CIMIP2C, OOSP4A, RASA4, GPR61, PENK, H1-8, PEAK3, ZNF593OS, C1orf105, MSMP, TYR, MEFV, CHRM4, SERPIND1, CMTM2, C17orf107,
PCDHGB5, ITGBL1, LRRC46, GFI1B, CCL25, SLFN12L, DMBT1, CMPK2, ARMCX5-GPRASP2, SLC7A4, IMPG2, ACKR3, ACKR1, LIMS1, CSF3R, GC, MR1, CNTF, CPSF4L, CLDN14, KLF6, NECTIN4, KAZALD1, GOLGA6C, ADAM7,
CNTNAP1, NPHS2, AQP7, TRIM31, PLCZ1, ZNF703, STMN4, EDN1, NXNL1, ADGRG3, CST1, LZTFL1, SAXO5, DISP2, TIPRL, HES1, IPO7, TXLNB, MAP3K4-AS1, CCDC86, CCDC74A, NOP53, CASP2, ANKAR, RESF1,
ADPRH, SVEP1, NTS, WDR45, TMTC4, SLC16A11, SLC36A2, KCNK7, SGCA, KLHL36, MUSTN1, APEH, SEC61B, LZTS3, ZNF610, ARSJ, DNTTIP2, WDR25, PPIC, LYRM7, EXOC3, TFPI, SHANK1, IGLON5, SEC61A2,
DTNBP1, GATB, UQCRC2, PPP1CC, ENG, NFKBIA, HNRNPA1, DRAXIN, SOCS1, OTUD1, HNRNPDL, RASL12, SHOC1, MAN1A2, NRIP1, HMGB3, PHF7, EEF2, UBE3D, PDE8A, PDIA3, LRPAP1, MOCS2, PFKL, MED9,
DOCK5, TRUB2, FBXO41, ADPRS, SLC22A15, PCDHB4, ELAC2, SYNRG

Decreased expression (124):
H2BC8, CPT1B, FMO2, NME5, KCNJ2, MSC, MROH6, ATOH7, NWD2, ZMAT2, ZNF568, GPR78, GLB1L, SOX30, A1CF, RPS6KL1, APLN, C8orf48, ARHGDIB, TTLL13, SAPCD1, ADPRHL1, AHNAK2, SLC2A7, WDR64,
TRPA1, BCKDHB, GTSF1, GLIPR1L2, POLR2F, LDHAL6A, FCGR2A, CACNA1G, TMEM229A, ABCA12, CXCR4, KCNF1, HLA-DQB1, WFDC1, TCAP, LHX8, KLRB1, CPXM1, NAT2, INPP1, ULK4, CDCA7, SCNN1B, TMEM200B, CRYBA4,
ITGA11, SNX31, ZNF594, ZNF207, ADGRG6, CHST11, USP13, KCTD19, CCDC183, SACK1A, SOX10, NOXA1, MXRA5, TRIM47, SCT, ZNF418, SIGMAR1, ELOVL4, TMEM115, ALDOC, CRYZ, ZNF395, FCSK, RBM4B, ATM,
BCAS2, PLXNA2, MMP26, NUTM1, EGR1, FAM50B, TTPAL, PLP1, ELAPOR2, PNMA6A, FBXW4, STON2, NOVA1, PARP8, KDR, H4C13, SLC5A2, CEP290, DRC10, SUCLA2, OAZ2, GMPR, FRAS1, DPY19L1, MPZL3,
NUCB2, ZSWIM7, MSRB2, APOBEC3G, TEX11, RIGI, FASTKD5, FAM234B, ADGRV1, RPL13, HGS, CRTC2, RPSA, MAP3K21, MAP2K1, TRIM56, CHERP, RGS17, ZBTB5, NFRKB, FRMD5, TMEM208, C12orf56, COLGALT2
